LJP006 MCF10A 3H-A443654-10
Homo sapiens, Enrichr library LINCS L1000 Chem Pert

Set type: genes differentially expressed after treatment with a drug or compound
Resource: https://clue.io/

Up-regulated or higher (45):
- TMOD1 (tropomodulin 1)
- SLC4A4 (solute carrier family 4 member 4)
- ADGRL2 (adhesion G protein-coupled receptor L2)
- BCAT1 (branched chain amino acid transaminase 1)
- LIMA1 (LIM domain and actin binding 1)
- SPON1 (spondin 1)
- ANK3 (ankyrin 3)
- SLC1A1 (solute carrier family 1 member 1)
- RASGRP1 (RAS guanyl releasing protein 1)
- MXRA5 (matrix remodeling associated 5)
- PODXL (podocalyxin like)
- SDC2 (syndecan 2)
- EIF2S3 (eukaryotic translation initiation factor 2 subunit gamma)
- CCNA1 (cyclin A1)
- CSRP2 (cysteine and glycine rich protein 2)
- PECAM1 (platelet and endothelial cell adhesion molecule 1)
- NLRP2 (NLR family pyrin domain containing 2)
- CTTN (cortactin)
- VWF (von Willebrand factor)
- IFITM1 (interferon induced transmembrane protein 1)
- FBN1 (fibrillin 1)
- PLS3 (plastin 3)
- COL1A2 (collagen type I alpha 2 chain)
- EPN2 (epsin 2)
- HLA-DQB1 (major histocompatibility complex, class II, DQ beta 1)
- THY1 (Thy-1 cell surface antigen)
- TSPAN13 (tetraspanin 13)
- GPRC5B (G protein-coupled receptor class C group 5 member B)
- SCP2 (sterol carrier protein 2)
- SEL1L3 (SEL1L family member 3)
- ME1 (malic enzyme 1)
- ASRGL1 (asparaginase and isoaspartyl peptidase 1)
- MFAP5 (microfibril associated protein 5)
- CLDN10 (claudin 10)
- GJA1 (gap junction protein alpha 1)
- RAB31 (RAB31, member RAS oncogene family)
- ADD3 (adducin 3)
- ADGRL4 (adhesion G protein-coupled receptor L4)
- COMMD10 (COMM domain containing 10)
- TEK (TEK receptor tyrosine kinase)
- PXDN (peroxidasin)
- CXCL5 (C-X-C motif chemokine ligand 5)
- COMP (cartilage oligomeric matrix protein)
- NPDC1 (neural proliferation, differentiation and control 1)
- ADK (adenosine kinase)

Down-regulated or lower (101):
ADM, ADRB2, AHNAK2, AKR1C1, AKR1C2, AKR1C3, AMIGO2, APOD, AQP3, AREG, ARID4B, ATF5, BTG1, BTG2, C1S, CCL20, CCN3, CCNE2, CCNF, CD9, CDC25A, CDCA4, CDKN1B, CEBPB, CITED2,
CXCL14, DCN, DDIT4, DNAJB1, DST, DUSP1, DUSP4, DUSP5, DUSP6, EGFR, EREG, FBLN1, FOSL1, FOXO3, FTH1, GADD45A, GDF15, GEM, GPR87, HOXA10, HOXA5, HSPA1A, HSPA8, ID1, IER2,
IER3, IER5, JADE2, JCHAIN, JUNB, KIF5B, KLF4, KYNU, MAFF, MCL1, MED17, MYC, NET1, NFIL3, NFKBIA, NRIP1, NXT1, P3H2, PHLDA1, PHLDA2, PLEKHA5, PLK2, POLR1C, PTGER4, RGS2,
RHOB, RIN2, RND3, RPP38, RYBP, S100A8, S100A9, SERPINE1, SESN1, SFN, SGK1, SIK1, SLC20A1, SMG8, SNAI2, TIPARP, TNFAIP3, TSC22D2, TUBB2A, TUFT1, TXNRD1, UGCG, WEE1, ZC3H12A, ZFP36L1,
ZFP36L2
